BRD-K18787491_-666_A375_6.0_h_10.0_um
Homo sapiens, Harmonizome dataset LINCS L1000 CMAP Signatures of Differentially Expressed Genes for Small Molecules

Set type: small molecule perturbation
Association: gene-small molecule associations by differential expression of gene following small molecule perturbation
Measurement: gene expression by L1000 assay

Increased expression (19):
ACKR3, ASS1, BBOX1, BEX4, BLVRB, CLCA2, DDB2, DNAJB2, ERBB2, FDXR, HOXC6, MAP7, NEFH, PBXIP1, RTN2, TDO2, TPD52L1, VCAM1, YPEL5

Decreased expression (75):
G3BP1 TRIB2 CEACAM1 ANXA3 ALDH1A3 CD55 SMURF2 HBEGF PLAUR TLCD3A DKK1 PPAT SPRY2 LAMC2 TLR4 FHL2 MLPH MMP7 TNFRSF21 F2RL1 CCN2 EPHA2 ETV5 PHLDA1 ACTN1
GPRC5A TNFRSF12A STX1A TM4SF1 DUSP4 EMP1 FOSL1 PPARG CCL20 PHLDA2 LIF DCBLD2 IGFBP3 STK17A CEMIP2 HMGA2 MALT1 IER3 JAG1 ENC1 BCAR3 CD24 MYO10 CCND1 HMGA1
SOX9 MYC EGR3 GSAP ITGA6 NT5E PTPN12 ETV1 IGF2BP3 PNP SLC35F2 BMP2 PMAIP1 MAFF SPRY4 PGC THBS1 PITPNC1 NET1 RGS4 HES1 CBFB MOK KCNN4 DSP
